Organism: Homo sapiens
Source: Harmonizome dataset Tahoe Therapeutics Tahoe 100M Perturbation Atlas
Set type: drug perturbation
Association: gene-drug perturbation associations by differential expression of gene following drug perturbation
Measurement: gene expression by RNA-seq

Increased expression (100):
- MEST (mesoderm specific transcript)
- PDE4D (phosphodiesterase 4D)
- MT2A (metallothionein 2A)
- RPS12 (ribosomal protein S12)
- RPS2 (ribosomal protein S2)
- RPS3 (ribosomal protein S3)
- TXNRD1 (thioredoxin reductase 1)
- ASPH (aspartate beta-hydroxylase)
- EEF2 (eukaryotic translation elongation factor 2)
- FTL (ferritin light chain)
- FTH1 (ferritin heavy chain 1)
- SET (SET nuclear proto-oncogene)
- SLK (STE20 like kinase)
- HNRNPA1 (heterogeneous nuclear ribonucleoprotein A1)
- ZNF292 (zinc finger protein 292)
- PITPNC1 (phosphatidylinositol transfer protein cytoplasmic 1)
- PRKD1 (protein kinase D1)
- UACA (uveal autoantigen with coiled-coil domains and ankyrin repeats)
- NDRG1 (N-myc downstream regulated 1)
- RPL3 (ribosomal protein L3)
- PDE10A (phosphodiesterase 10A)
- SIPA1L1 (signal induced proliferation associated 1 like 1)
- NPM1 (nucleophosmin 1)
- VEGFA (vascular endothelial growth factor A)
- MEOX2 (mesenchyme homeobox 2)
- PDE4B (phosphodiesterase 4B)
- RPL12 (ribosomal protein L12)
- CSDE1 (cold shock domain containing E1)
- ITGAV (integrin subunit alpha V)
- RPS27 (ribosomal protein S27)
- EEF1A1 (eukaryotic translation elongation factor 1 alpha 1)
- GPRC5A (G protein-coupled receptor class C group 5 member A)
- RPL17-C18orf32 (RPL17-C18orf32 readthrough)
- THSD4 (thrombospondin type 1 domain containing 4)
- RPL35A (ribosomal protein L35a)
- PCBP2 (poly(rC) binding protein 2)
- FBXL7 (F-box and leucine rich repeat protein 7)
- SARNP (SAP domain containing ribonucleoprotein)
- PUM1 (pumilio RNA binding family member 1)
- PIK3R1 (phosphoinositide-3-kinase regulatory subunit 1)
- ACSL3 (acyl-CoA synthetase long chain family member 3)
- DSCAM (DS cell adhesion molecule)
- ICE1 (interactor of little elongation complex ELL subunit 1)
- PFN1 (profilin 1)
- OSBPL10 (oxysterol binding protein like 10)
- RPS16 (ribosomal protein S16)
- QKI (QKI, KH domain containing RNA binding)
- HNRNPDL (heterogeneous nuclear ribonucleoprotein D like)
- RACK1 (receptor for activated C kinase 1)
- IRF2BP2 (interferon regulatory factor 2 binding protein 2)
- PTP4A2 (protein tyrosine phosphatase 4A2)
- RASSF8 (Ras association domain family member 8)
- TRA2A (transformer 2 alpha homolog)
- FN1 (fibronectin 1)
- PAPOLA (poly(A) polymerase alpha)
- IGF2 (insulin like growth factor 2)
- MBOAT2 (membrane bound glycerophospholipid O-acyltransferase 2)
- CHD3 (chromodomain helicase DNA binding protein 3)
- MPRIP (myosin phosphatase Rho interacting protein)
- VPS26A (VPS26 retromer complex component A)
- RAD51B (RAD51 paralog B)
- ZNF608 (zinc finger protein 608)
- SSR1 (signal sequence receptor subunit 1)
- PARD3 (par-3 family cell polarity regulator)
- PELI1 (pellino E3 ubiquitin protein ligase 1)
- SERPINE2 (serpin family E member 2)
- HIVEP3 (HIVEP zinc finger 3)
- EIF4G1 (eukaryotic translation initiation factor 4 gamma 1)
- SH3KBP1 (SH3 domain containing kinase binding protein 1)
- IGFBP3 (insulin like growth factor binding protein 3)
- PCDH7 (protocadherin 7)
- LAMB3 (laminin subunit beta 3)
- NAA50 (N-alpha-acetyltransferase 50, NatE catalytic subunit)
- TMEM41B (transmembrane protein 41B)
- EGFR (epidermal growth factor receptor)
- SLC25A37 (solute carrier family 25 member 37)
- COL4A5 (collagen type IV alpha 5 chain)
- OGT (O-linked N-acetylglucosamine (GlcNAc) transferase)
- RPL5 (ribosomal protein L5)
- YBX1 (Y-box binding protein 1)
- RPL21 (ribosomal protein L21)
- SRSF3 (serine and arginine rich splicing factor 3)
- ARHGAP21 (Rho GTPase activating protein 21)
- THRAP3 (thyroid hormone receptor associated protein 3)
- ERO1A (endoplasmic reticulum oxidoreductase 1 alpha)
- CD55 (CD55 molecule (Cromer blood group))
- OGA (O-GlcNAcase)
- PRELID2 (PRELI domain containing 2)
- CCDC14 (coiled-coil domain containing 14)
- GGNBP2 (gametogenetin binding protein 2)
- PLD3 (phospholipase D family member 3)
- ARGLU1 (arginine and glutamate rich 1)
- SCAF11 (SR-related CTD associated factor 11)
- NFKBIA (NFKB inhibitor alpha)
- HYOU1 (hypoxia up-regulated 1)
- RPS7 (ribosomal protein S7)
- VPS13B (vacuolar protein sorting 13 homolog B)
- RAB8B (RAB8B, member RAS oncogene family)
- TBL1X (transducin beta like 1 X-linked)
- DARS1 (aspartyl-tRNA synthetase 1)

Decreased expression (100):
VIM GAPDH ACTG1 PRKG1 DEK CENPF TEAD1 HSP90AA1 TUBB ZFHX3 HMGA2 PABPC1 TOP2A PEG10 ZEB1 CUX1 MGP MKI67 TAX1BP1 RAB7A RPS23 RPS24 KPNB1 SPPL3 ARL6IP1
CENPE ARIH1 HMGA1 IER3 SBF2 TPT1 RPL34 ANKRD12 JMJD1C RPS5 RANBP17 PTGES3 SFTPA2 FOXC1 TPX2 NBEA ECT2 RAI1 HSP90B1 RAD21 PCM1 NFAT5 PPIB PHIP LINGO2
KMT2E KDM2A SEPTIN7 PTMA FGFR1 RPLP0 RPS14 IGF2R MSRB3 SRPK2 CBX3 CDK1 EIF4A1 TRIO AHNAK SOBP KIF20B MKLN1 NFIB MEIS2 MTHFD1L RPL32 NUFIP2 GNAQ BCOR
RPL7A HMGB1 KIF13A KDM5B MED13L BRAF TUT4 COTL1 COL1A2 AFF4 IPO7 CANX RPAP2 MRTFA TMSB4X ACAP2 SPAG9 CMSS1 DBF4 PIK3C2A REV3L NUCKS1 RPS11 COPB1 DENND1A

Set: Almonertinib (hydrochloride)_AN3 CA
Almonertinib (hydrochloride) perturbation in AN3 CA cell line (Tahoe Therapeutics)
